Organism: Homo sapiens
Source: Harmonizome dataset Tahoe Therapeutics Tahoe 100M Perturbation Atlas
Set type: drug perturbation
Association: gene-drug perturbation associations by differential expression of gene following drug perturbation
Measurement: gene expression by RNA-seq

Increased expression (100):
FN1, COL6A3, SERPINE1, MYH9, TRIO, UBR5, SPAG9, ELL2, ATP13A3, COL7A1, LOX, APP, COL4A1, HIVEP2, NAV2, RAD21, TOP2A, RERE, ITGB1, ERRFI1, HSP90AB1, TMSB4X, HNRNPA2B1, CLIC4, SQLE,
GNAI3, YWHAZ, ECT2, MYO10, CALR, EIF4A2, YWHAQ, MICAL2, SPOCK1, CALU, UAP1, PJA2, RRM2, P4HA2, MBOAT2, HSPA8, LAMC1, OGA, VEGFA, IGFBP7, TNFRSF10B, ARRDC3, PTTG1IP, SF3B1, SUCO,
HNRNPA1, SDC4, ACSL3, CKAP5, RASA2, HSPA5, GJA1, CD109, POSTN, CANX, SERINC3, ANXA5, PLEC, FDFT1, DENND5A, MSN, OS9, PTPN12, DYNC1H1, SYNCRIP, CHD1, UBA6, CDC27, ADAM17, MAP4K4,
ACTN4, BRD2, CORO1C, ADAM9, PPP1R15A, SPTBN1, USP3, RLF, SF3B2, LOXL2, TPX2, TFPI, C1orf21, KDM2A, ANLN, ASAP2, MYL6, CENPE, ELOVL5, SMAD3, FAM107B, YME1L1, MMAB, AKAP13, MAPK8

Decreased expression (100):
- GAPDH (glyceraldehyde-3-phosphate dehydrogenase)
- NDRG1 (N-myc downstream regulated 1)
- COL1A1 (collagen type I alpha 1 chain)
- VIM (vimentin)
- PSD3 (pleckstrin and Sec7 domain containing 3)
- TMSB10 (thymosin beta 10)
- TIMP3 (TIMP metallopeptidase inhibitor 3)
- MT2A (metallothionein 2A)
- CDH13 (cadherin 13)
- FTH1 (ferritin heavy chain 1)
- IGFBP3 (insulin like growth factor binding protein 3)
- RPS8 (ribosomal protein S8)
- FTL (ferritin light chain)
- RPL35A (ribosomal protein L35a)
- RPS6 (ribosomal protein S6)
- ZBTB20 (zinc finger and BTB domain containing 20)
- HMGA2 (high mobility group AT-hook 2)
- DPYD (dihydropyrimidine dehydrogenase)
- LGALS1 (galectin 1)
- TGFBI (transforming growth factor beta induced)
- MARCKS (myristoylated alanine rich protein kinase C substrate)
- PTMA (prothymosin alpha)
- GBE1 (1,4-alpha-glucan branching enzyme 1)
- COL1A2 (collagen type I alpha 2 chain)
- TRPS1 (transcriptional repressor GATA binding 1)
- ACTG1 (actin gamma 1)
- RPL23 (ribosomal protein L23)
- IL6 (interleukin 6)
- RPS19 (ribosomal protein S19)
- FNDC3B (fibronectin type III domain containing 3B)
- EIF1 (eukaryotic translation initiation factor 1)
- NKAIN3 (sodium/potassium transporting ATPase interacting 3)
- RPL11 (ribosomal protein L11)
- RBMS3 (RNA binding motif single stranded interacting protein 3)
- IER3 (immediate early response 3)
- RPL28 (ribosomal protein L28)
- RPL26 (ribosomal protein L26)
- RPLP1 (ribosomal protein lateral stalk subunit P1)
- S100A9 (S100 calcium binding protein A9)
- TPT1 (tumor protein, translationally-controlled 1)
- RPL8 (ribosomal protein L8)
- RPL12 (ribosomal protein L12)
- CD44 (CD44 molecule (IN blood group))
- PAPPA (pappalysin 1)
- CNTN5 (contactin 5)
- LIMS1 (LIM zinc finger domain containing 1)
- RPS12 (ribosomal protein S12)
- GLIS3 (GLIS family zinc finger 3)
- TMEM158 (transmembrane protein 158)
- OXR1 (oxidation resistance 1)
- F3 (coagulation factor III, tissue factor)
- HLA-B (major histocompatibility complex, class I, B)
- DCBLD2 (discoidin, CUB and LCCL domain containing 2)
- RPL31 (ribosomal protein L31)
- RPL19 (ribosomal protein L19)
- UQCRB (ubiquinol-cytochrome c reductase binding protein)
- S100A10 (S100 calcium binding protein A10)
- IFI6 (interferon alpha inducible protein 6)
- RPL34 (ribosomal protein L34)
- HSP90AA1 (heat shock protein 90 alpha family class A member 1)
- RPS3 (ribosomal protein S3)
- RPL30 (ribosomal protein L30)
- S100A6 (S100 calcium binding protein A6)
- RPL37A (ribosomal protein L37a)
- RACK1 (receptor for activated C kinase 1)
- NRP1 (neuropilin 1)
- PSMA7 (proteasome 20S subunit alpha 7)
- SPARC (secreted protein acidic and cysteine rich)
- P4HB (prolyl 4-hydroxylase subunit beta)
- MTDH (metadherin)
- SEMA5A (semaphorin 5A)
- RIGI (RNA sensor RIG-I)
- RPL36 (ribosomal protein L36)
- RPS14 (ribosomal protein S14)
- RPL9 (ribosomal protein L9)
- IFITM3 (interferon induced transmembrane protein 3)
- RPLP2 (ribosomal protein lateral stalk subunit P2)
- RPL5 (ribosomal protein L5)
- RPS5 (ribosomal protein S5)
- NALF1 (NALCN channel auxiliary factor 1)
- RRBP1 (ribosome binding protein 1)
- RPL7 (ribosomal protein L7)
- CALD1 (caldesmon 1)
- ALCAM (activated leukocyte cell adhesion molecule)
- EGR1 (early growth response 1)
- RPS11 (ribosomal protein S11)
- MAGI2 (membrane associated guanylate kinase, WW and PDZ domain containing 2)
- RND3 (Rho family GTPase 3)
- RPLP0 (ribosomal protein lateral stalk subunit P0)
- PFN1 (profilin 1)
- RPL37 (ribosomal protein L37)
- SP100 (SP100 nuclear body protein)
- ADAMTS6 (ADAM metallopeptidase with thrombospondin type 1 motif 6)
- RPS25 (ribosomal protein S25)
- SERPINE2 (serpin family E member 2)
- ZFPM2 (zinc finger protein, FOG family member 2)
- FBXO32 (F-box protein 32)
- MAML2 (mastermind like transcriptional coactivator 2)
- RPL17-C18orf32 (RPL17-C18orf32 readthrough)
- RPS15 (ribosomal protein S15)

Gene set: Asciminib_HS-578T
Asciminib perturbation in HS-578T cell line (Tahoe Therapeutics)
